Set: LJP009 HA1E 24H-QL-XI-92-0.37
Species: Homo sapiens
Database: Enrichr library LINCS L1000 Chem Pert
Set type: genes differentially expressed after treatment with a drug or compound
Resource: https://clue.io/

Up-regulated or higher (23):
ANXA1 AQP3 C6orf62 DHRS2 DUSP6 GDF15 GLRX H2AC6 HMGA2 IGF2BP3 ITGA6 MSX1 PHLDA1 PLAT PRAME PRNP PRPF4 RBP1 RHOBTB3 SLC20A1 SLC27A3 TGFBR2 UBE2E3

Down-regulated or lower (40):
ACTC1 COMP TENT4A ICAM1 BASP1 NAT1 DPT TFF1 NMU HMGCS1 CXCL10 STK26 GBP2 MXRA5 REG1A TPSB2 CHPT1 PLOD2 SC5D LGALS4 NQO1 ZDHHC6 SDC2 ATF3 PDCD6
GBP1 SMCO4 TPSAB1 RGS5 IGFBP3 IGFBP5 NUPR1 LOX TUFT1 CCL2 GATA6 CPE DNAJB2 PRSS2 HOXA5
